Organism: Homo sapiens
Source: LncRNA2Target, expression changes after lncRNA knockdown or overexpression

Genes that go up (13):
TOMM20, CLDN1, BANF1, MCFD2, ZCCHC3, E2F2, MAP3K20, WDR1, BOD1, CALU, SRPRA, MSRB3, BCL9

Genes that go down (17):
ABCB10 ARF3 CAND1 CMC1 FAM3C FNBP1L LCOR LSM5 PUDP RAB31 RBM7 REEP5 SPART STX3 TNFRSF10B ZMPSTE24 ZNF462

Experiment: DA125942 experiment 30
